# 620 7033 4267

Organism: Homo sapiens
Source: Enrichr library LINCS L1000 Chem Pert Consensus Sigs
Set type: genes differentially expressed after treatment with a drug or compound
Resource: https://maayanlab.cloud/sigcom-lincs/#/Download

Up-regulated or higher (247):
ABHD17A, ABHD5, ABITRAM, ACTB, ADA, ADA2, ADM, AGR2, AGT, AK4, ALDH3B2, ALDH7A1, ALDOC, AMMECR1, ANO10, AP1S1, AP5M1, APOC1, APOO, ARHGAP26, ARHGAP32, ARMCX3, ARMCX6, AXIN1, BEX3,
BLVRB, BMP2, CA12, CA2, CALB1, CALML5, CAMK2N1, CAPN7, CASP10, CCNT1, CCT4, CDC20, CDC42, CFD, CGA, CLCA2, CNOT4, CNTN1, COMMD10, COPS7A, CORO1A, CORO1C, CSF3R, CSTA, CTSV,
CX3CR1, CYB5A, DACT1, DAZAP2, DEFB1, DEPP1, DHCR7, DHRS2, DKC1, DLGAP5, DLST, DNM1L, DNTT, DYNLT3, EIF2AK3, EIF2D, EIF5, ENC1, ERP29, F3, FABP7, FAM13A, FAR2, FCN1, FERMT1,
FEZ1, FKBP14, FLRT3, FOXG1, FST, G6PD, GALNT14, GALNT6, GALNT7, GATM, GCH1, GFOD1, GJA1, GPHN, GPM6B, GPR37, GPX2, GSTP1, GYPC, HACD3, HAL, HILPDA, HK2, HK3, HMBS,
HMGCS1, HMGCS2, HP, HSD11B1, HSDL2, HSPA2, HSPA8, HUWE1, ID1, ID4, IDE, IDI1, IFRD2, IL13RA2, IL2RG, IL6ST, IMPDH2, IRF1, ITGAE, ITM2A, ITPRID2, KDM3A, KIF5C, KLF10, KLK10,
KLK5, KLK6, LAMC1, LAPTM5, LCP1, LGALSL, LIN7A, LMNB2, LSP1, LTA4H, LTBP1, LTF, LYPD3, LYPLA1, MAGEA12, MAGEA3, MAGEA6, MAL, MAP7, MCTS1, MLC1, MNDA, MS4A3, MSRB1, MTCL1,
MYRF, NAV3, NBEAL2, NEBL, NR3C1, NREP, NRGN, NRN1, NSDHL, NSG1, NTS, OSBPL1A, P2RY2, PADI2, PAICS, PAK1, PCSK1, PDK3, PELI2, PFDN5, PGK1, PLBD1, PLEKHJ1, PLK2, PMM2,
POLR1D, POPDC3, PPARG, PRKCH, PRKCQ, PTHLH, RAB20, RAB25, RADX, RHOH, RNF128, RNF167, RPIA, RPL10L, RPS26, RPS5, RSL1D1, RXRA, S100A12, S100A14, S100A8, S100A9, S100P, SCG5, SELENOT,
SELENOW, SEMA4D, SERHL2, SERPINA1, SERPINB10, SERPINB2, SERPINB8, SERPINE2, SGCB, SLC12A2, SLC25A14, SLC2A3, SLC2A5, SLC7A7, SLPI, SNRK, SNRPA, SNX11, SORBS3, SORL1, SPRR3, SSBP2, ST14, STK10, SUCLG1,
SULT1C2, TAGLN2, TCN1, TIMM9, TJP2, TKT, TMEM176A, TMEM176B, TPM4, TRAF3IP2, TRIP6, TSPAN5, USP46, VBP1, VLDLR, VPS72, ZNF207, ZNF273, ZNF430, ZNF586, ZNF711, ZNF91

Down-regulated or lower (244):
A2M, ABCA3, ABCC3, ABCC4, ABCC5, ACOT9, ADGRF5, ADGRG2, AHNAK, AHNAK2, AKR1B1, ALDH1A3, ANKRD10, ANPEP, ANXA5, AOPEP, APOD, APOLD1, AREG, ARG2, ASPN, ASS1, ATP10A, ATP6V0E2, BANK1,
BEX1, BIRC3, BIRC7, BST2, CCDC92, CCL19, CCL20, CCN1, CCN3, CCNB2, CCNG2, CD38, CD9, CDK2AP1, CFB, CHN1, CHST15, CIT, CLGN, CLIC5, CNN3, COCH, COL15A1, COL3A1, COL4A3,
COLEC12, COMP, COX7A1, CRABP2, CRIP2, CSF2RB, CTSA, CYP1A1, CYP1B1, DAXX, DDX60, DEGS1, DES, DSP, DSPP, EMP1, ENAH, EPS8, ESYT1, FADS2, FADS3, FARP1, FHL1, GAS1, GATA2,
GDF15, GLP1R, GNAS, GNE, GOLT1B, GPATCH8, GPR183, GPX4, GRB7, GREB1, GREM1, GSN, HAGH, HERPUD1, HSD17B6, IARS2, IFI44L, IFI6, IFIT1, IFT57, IGF1, IGFBP1, IGFBP5, IL1R1, IL6,
IQCE, IRS1, IRS2, ISCU, ISG15, ISLR, ISYNA1, ITIH5, ITM2B, ITPR2, KCNK3, KIF5B, KLHDC10, KLK2, KLK3, KRT15, LAMA5, LAMP3, LDLRAD4, LGALS1, LGR5, LMO3, LTB, LUM, LXN,
LY6E, MAB21L2, MAF, MAFB, MEAF6, MEOX1, MERTK, MET, MFAP5, MGP, MSLN, MSMB, MTCL2, MX1, MXI1, NAV2, NBL1, NBR1, NCAM1, NFATC3, NFKBIA, NINL, NPTX2, NR2F1, NR4A2,
NT5E, NUPR1, NXN, OAS1, OAT, OLFM1, PAPSS2, PCP4, PDK4, PDLIM4, PDZRN3, PEG10, PHLDA1, PID1, PLA1A, PLA2G2A, PLA2G4C, PLA2G7, PLAC8, PLAT, PLCB3, PLEC, PLPP1, PMEPA1, PNKP,
POLG2, POSTN, PRKAR2B, PTPRN2, RABEP2, RAMP1, RARRES2, RASA4, REPIN1, RGCC, RGS1, RGS10, RNF5, RSAD2, RUFY1, S100A10, SCAF4, SDS, SEC62, SFTPA2, SGK1, SGPL1, SIX1, SLC22A3, SLIT2,
SMARCC2, SMS, SOAT1, SORBS1, SOX11, SPAG16, SPOCK1, ST6GAL1, STON1, SWAP70, SYNM, SYT17, TACC2, TBX3, TES, TFPI, TGFBR2, TGM2, THBD, THBS1, TIMP1, TIMP3, TLR4, TM7SF2, TMEM100,
TMPRSS2, TNIP1, TNS1, TOB1, TPP1, TPPP3, TPSAB1, TPSB2, TRIM8, TRPV6, TSC22D1, TSPYL5, TUBB2A, UCP2, USP6NL, VDR, WHRN, ZBTB10, ZDHHC11
